Gene set: CPC004 A375 6H-mitomycin c-10.0
Species: Homo sapiens
Database: Enrichr library LINCS L1000 Chem Pert
Set type: genes differentially expressed after treatment with a drug or compound
Resource: https://clue.io/

Up-regulated or higher (42):
ADRA1A, AP2S1, APOE, APRT, ARL4A, ASB4, BMP7, BRD3OS, BTF3P11, C6orf62, CASC3, CCDC7, CYP2A7, DDB2, DGCR6L, DPT, ELAC2, ELAVL2, ENC1, EPS15, EPS8, FAM234B, GRID2, HYMAI, IL16,
KAZN, KIF18B, LSM14A, MARS1, NR0B1, NR0B2, NR4A3, PPP1R10, RAB3GAP1, SPAG7, STXBP1, TCERG1, TERF2IP, TMEM267, UBE2C, UBQLN2, UTP14A

Down-regulated or lower (45):
ANXA2P1 ANXA2P2 BCL6 BEX4 BID BTN3A3 CACNB1 CAMK2B CAPNS1 CAPRIN1 CDC14B CDC23 CEP85 CHRNG CLDN14 CNTLN COMT COPS8 COX7A2 CRB1 DAXX DDR2 DEFB1 ELL EVI5
EVL FCER2 FFAR2 FOXG1 H4C11 HROB IKBKB IKBKE IMPG1 NSDHL OXCT1 PARD3 RBM6 RPN1 STAMBP TIMM22 TNPO2 XK ZSCAN18 ZSCAN2
